Gene set: BRD-K08107521
Species: Homo sapiens
Database: Harmonizome dataset LINCS L1000 CMAP Chemical Perturbation Consensus Signatures
Set type: small molecule perturbation
Association: gene-small molecule associations by differential expression of gene following small molecule perturbation
Measurement: gene expression by L1000 assay

Increased expression (297):
RPL41, RPL23A, RPL31, RPL9, RPL27, OR7E14P, RPS18, PDIA5, RPS13, RPS23, RPL30, RPS4X, RPS11, RPS27, MYO5C, RPL7A, LRRC42, POM121, ATF7IP2, PLXNA3, SLC30A9, RPS15, TMEM127, B4GALT4, CES1,
PGAP1, SOX4, UPK1B, PDCD4, SCAND2P, RPL21, CYTH3, SEC61A2, RAB11FIP1, ZBTB25, POF1B, RPL32, TFDP2, ZBTB39, SLC7A8, CRYZL1, PLEKHA1, RPS14, PRELID3A, RAB9A, ZNF629, RPS10, ANKRD26, OSBPL9, SLC9D1,
CFL1, LRIG1, MBD5, CAMKMT, LARGE1, PPIA, GCNT3, LRRC8E, CIDEC, ADGRG1, HOXB13, MEF2A, IL4R, RPLP1, KCNA4, RWDD2A, KCNIP2, RPL39L, FOXC1, UEVLD, WASF3, MYL7, SLC7A6, NT5C2, PANK2,
TSPYL4, OSGIN1, GPR161, RPL39, DHRS11, SULT1A1, GORASP2, LEF1, TMBIM1, HP, OPLAH, BHLHE41, CTPS2, GADD45G, TASP1, PDGFB, AGBL2, LCMT1, PPARG, RPS27A, PEX1, STX7, TSPAN8, CCS, MARCHF2,
STK38L, MCF2L, UPF3B, OGFOD2, ROM1, CASP6, RPS29, MAVS, ZNF7, CTDSP2, PARN, CD177, PCDHA5, MYRF, AACS, PHKB, MAK, ADCK2, ACAA1, SST, CSGALNACT1, ZSCAN16, TESK2, LPCAT3, CYP4F12,
MNS1, TOP6BL, SLC35E3, TALDO1, CLMN, DNAJC22, TCFL5, KIAA0513, PDE9A, TYRO3, UNC45A, APH1B, KRCC1, CT62, KIF5C, AGK, CDKN1C, CFAP298, SEPTIN8, BCL2L11, KDELR3, UTRN, RAPGEFL1, CYP46A1, FER,
TPPP, VPS26C, SLC67A1-AS, NOS3, NLRP2, CEP68, ZNF493, UBE2V1, CCL1, ANXA11, BAHD1, FKBP6, TNNI3, SMPD3, COCH, PLCL2, RALGPS1, S1PR1, ZNF767P, SRR, SLC37A1, NAAA, MFSD6, SGK2, PIGZ,
WNT4, PLTP, EXOC2, PPP1R1A, TUBA4B, SLC6A4, TRAPPC10, TBL2, EVL, PRKCG, AOPEP, MPI, RPLP0, SMAD6, REXO5, GSTM2, PAQR4, RPL24, RPS26, TEKT2, TAF6L, IQCB1, MNMIP1, TMEM9B, TP53I3,
TMEM164, SACK1E, HDHD3, SOX2, YJU2B, PEAK1, SPAG1, CLN3, CTSZ, TSPAN1, GIPC1, PDK3, ZBTB7B, SFRP4, AKAP3, DNAH3, CDS2, CHAF1B, GJB1, ACSBG2, SYT5, SLC16A5, ENOSF1, TM7SF2, GDPD2,
FEZ2, BLMH, SPTBN2, PHKG2, NDUFAF1, FOXJ1, RPS7, SYNE2, ABHD4, SLC18A3, EFNB3, AVPI1, AGTPBP1, IER3IP1, NSUN3, ROPN1B, MTFR1, SIAH1, PBX2P1, MIPEP, IRAK4, LIMK2, CASP7, IDUA, AGPAT3,
AMDHD2, SLC9A6, CLDN15, CAMK1D, ZBBX, SLC46A3, SH3GL3, INS, E2F5, SORD, C6orf47, PMS2P3, COQ3, LRRC1, DENND4C, FIG4, EIF5B, SIDT2, RPL37A, TTC39A, PLEKHA6, BCAR3, TSNAXIP1, ADRB3, NFKBIA,
GLI1, TTC3, PIR, B3GNT3, PLCH2, TMSB10, IL3RA, TSPAN3, ABI2, ZNF556, IVNS1ABP, DOK4, ZNF117, DAPK1, MYBPC3, KRT3, SFT2D2, RASA4, PNLIPRP1, CHPF2, CTSS, NFKBIL1

Decreased expression (322):
MMP27, LINC00588, LATS1, CSN3, TMEM39B, CFAP68, CNGB3, PCDH11X, ATG10, TRPV5, F2RL2, NPVF, CUL5, COL6A3, SLC2A2, GRM7, TBC1D29P, PSG9, PEF1, LAG3, FGF4, F2RL3, H2BC12, TRPC5, SLC34A1,
CHD2, ATP5ME, PTPRK, HS3ST3B1, GSK3A, NMU, SLCO1B1, IL3, CCDC198, CNR2, COL4A1, CAMK1G, OR7E24, KLHL29, PPP4R2, FGF14, ADH6, UTP20, TECTA, PRKG1, CRABP2, COL1A2, LPAL2, TAS2R3, SUPT16H,
CYP4A11, ZKSCAN8, LASP1, DDX41, RANBP17, ZIC4, MMP3, GABRA4, GRM8, JCHAIN, PTTG1, HLA-F-AS1, COL4A3, TRPC3, AMELX, IFNA21, SPP2, ITGA1, NRAP, MAK16, CROCCP3, CACNA2D1, DCC, CCL16, MAGEC3,
NID1, RIC3, FCN2, NOL10, TRMT112, DALRD3, GRM6, CYP3A7, CD320, KRTAP4-7, FAM76A, PMCHL1, MED13, GRPR, LAMC3, SH2D3C, P2RX7, RHCG, ZBTB24, ECM1, STAG3L4, TRPM2, STAB1, SLITRK3, ZNF345,
PRCC, IRAK3, GGT1, DLG2, H3-4, FOXN2, COL3A1, SEC14L3, APOBEC3A, PCDHGA1, FANCL, MSX2, GDAP1, LIPG, NLGN1, A4GNT, ASCL3, EXO5, DUOX2, MICAL1, MMP1, EXT1, RPA4, GRM5, DCHS1,
ITIH3, TULP2, LOXL2, OR2C1, HGF, ECI1, CYP2U1, C1orf21, PHGDH, OR2B2, POU4F2, TAS2R9, ACSL4, SCGB1D1, SIKE1, GSC2, CCNK, ZNF80, IGFBP6, ZNF335, GZMM, GGA3, CCL21, FGF12, APOF,
MYO1F, FOXI1, KNL1, RAG2, ADGRA2, AGBL5, XAF1, DEFA5, NEK1, PIP, MAP3K20, PPFIBP1, TRIM10, IFNA1, NOC2L, PDE12, CIT, ADGRE2, OR3A2, H2BC3, HS3ST3A1, FOXF1, LGALS13, PACC1, TRIM45,
AGTR1, CSE1L, PRKAB2, SF3A3, PCDH12, FGL2, ZNF257, TNIP3, KCNH1, CENPA, RCAN2, USP10, KISS1, SCARF1, THY1, BRINP1, KIRREL1, SCNN1G, EFHD2, KIR2DS4, LINC00652, TAT, TSPAN5, GSK3B, LSM14A,
ADGRF5, DPPA4, SLC6A1, NRBP1, RUNX2, IGFBP7, ZNF410, GP6, COL1A1, GCM2, CFHR4, TEX41, PDE5A, ZNF280B, GPSM3, F10, DNASE1L3, FLT3, KCNC4, PPP4R1, ADAMTS12, APAF1, AP2M1, PSG3, ZNF146,
PCSK2, GPX5, PRR15L, PRR16, MEGF9, LCK, TYMS, ITGAL, H2BC17, SNRPF, PCP4, GRK3, CYP2A6, MYDGF, USP49, HRH4, FZD10, CRHBP, KCNJ3, SIGLEC1, MMP2, PPEF1, CYP7B1, DNAJB14, DENND4A,
MAP7D3, SLC8A1, KRT84, ELOA2, H2BC14, MRAP, PKD2L2, COL19A1, DENR, MPL, LECT2, LOC100130331, IFNA4, MRPS15, ARSL, GYS2, S100A7, NPTX1, HGS, DPM3, NABP1, SPARCL1, ZNF780B, UBE2C, SCAND1,
UQCR10, ITGA2, SCN7A, ARIH2, ADGRV1, TCP10L, RGR, SPI1, CSNK2B, PLS3, EOLA2-DT, TNFRSF10D, MYH15, CMKLR2, GIMAP6, RGS5, SLIRP, RALGPS2, COL6A2, S100A9, AMMECR1, RIPOR2, ASIC1, ZMYM4, CXCL14,
RBFOX2, USH2A, CADM3, SLC4A10, MYRIP, PDZRN4, STUB1, CYP39A1, GREM1, OPN1SW, RAD23A, NALF1, CUTA, RNF187, CPNE1, ANGPTL3, IFNA10, PRAMEF10, RAC1, MRPL2, CLEC1A, RALY
